Organism: Homo sapiens
Source: Enrichr library LINCS L1000 Chem Pert Consensus Sigs
Set type: genes differentially expressed after treatment with a drug or compound
Resource: https://maayanlab.cloud/sigcom-lincs/#/Download

Up-regulated or higher (245):
WFS1, TNFAIP3, S100A12, PANK2, JMJD6, RRP12, SLC4A1, BMP2, IFRD1, NPY, GALNT1, BIK, PDLIM7, SLC7A1, FST, GATA6, VCL, CHST15, TUBB4B, ICAM2, TGFBI, SCO2, CLIC3, GPRC5A, SCAMP4,
LTF, DPYSL2, PLN, LYZ, PPDPF, TAX1BP3, ADM, FGFR4, OLFM4, PRKRIP1, HERC5, CROT, PRF1, IL1B, KLF10, TSNAX, PDZK1IP1, AHSP, FCN1, AXL, FHOD3, COL9A2, CLCN4, UPK1A, PSMC3IP,
CAVIN3, PTP4A2, PCDH8, REG1A, PDGFA, FCGR3B, S100P, PBLD, INTS3, LRRC15, SLC7A5, KIAA0930, PADI2, RAB11FIP5, PI3, CLSTN1, TSPAN4, RTN1, ANPEP, DNAJB2, REEP1, KLRF1, C1QTNF3, CRISPLD2, BAG3,
TUBB2B, SERPINE2, G3BP1, COMP, IL1RN, TRIP10, CCN5, ZNF423, BSG, BSCL2, ADRB2, TBX21, UGT2A3, CXCL5, REG3A, CX3CR1, ABHD17A, PLBD1, CERK, CYTH1, ECM1, INTS6, TMEM158, TNIP1, PRKCA,
TPM2, GRWD1, PAIP2B, TAGLN, PRDX2, MSLN, F2RL1, MICALL1, NOP2, TNFRSF11B, MYL9, NOSIP, PLK2, DEPP1, S100A9, GPC3, FKBP11, LCN2, ACTN1, IFI6, AQP3, AKAP7, ALDH1A3, CSTA, NXN,
COL11A1, GZMH, BCL2L1, MX1, RANGAP1, SMG7, LOXL2, MMP1, MFAP3L, TRIM29, COL5A1, ADIRF, TIMM22, CRIM1, MEIS2, KLF11, PPP4R1, LSR, WASF1, STK38, TNFAIP6, FOXO3, ZBED1, BIRC2, NEFH,
TYRP1, ATMIN, RABGAP1L, EPHA3, TUFT1, LILRA2, CYB5R2, PF4, CXCL3, GDPD5, SPOCK1, PLVAP, BASP1, CD8A, THY1, EFHD2, CAMP, DACH1, FSTL1, VCAM1, CHAC1, NELL2, PACSIN2, THBS4, INAVA,
HMOX1, REG1B, TUBB2A, PLXNB2, UBB, PRKCZ, TEAD4, RGS2, ACTN2, FOXF2, NKG7, CAPRIN2, TTC38, CSRP2, MB, S100A8, SNCA, EHD1, IL7R, DNAJB1, HSPA2, MAP2K3, ATF4, P3H2, PIK3CD,
SLC5A6, MYBL2, CKAP4, TNFAIP2, SLC14A1, SLC37A4, KPTN, MYBL1, TPM1, KLF2, PENK, MMP3, FGFR3, PPM1B, SLC19A1, INPP5F, ISG15, SORBS3, G0S2, IGHMBP2, RUNDC3B, DNAJB12, TPD52L2, SYT1, PPBP,
DACT1, SLC6A8, FAM171A1, PDGFD, COL5A2, DEFA4, CD36, GNLY, CCL5, CRISP3, CDH6, CUX2, PTX3, TUBB3, CXCL6, CNPY3, IFIT1, ROBO1, STEAP1, THOP1

Down-regulated or lower (247):
CPT1A, HOXB2, GAB2, PTPN1, MOB4, BCHE, NDUFAB1, IGFBP2, AK4, CXCL13, HHEX, TFPI, SELL, TMED10, TRAM1, SLC25A5, EZH2, ASCL1, MYC, SELENOT, CD55, CALCRL, PLP2, WSB1, PON3,
CLNS1A, GTF2A2, UBXN7, SCCPDH, CLEC2B, SCP2, ZNF277, ADAMDEC1, C2, GGA2, PJA2, SFTPD, AHNAK, CH25H, HOXB6, LMO4, APOE, DEFB1, ENC1, SRPX, SFTPB, ERBB3, TNFAIP1, MGLL, IGFBP5,
FZD6, NMD3, PEX2, GALNT7, HLA-DOB, PROS1, FGF9, YBX3, MYB, SEC62, FGA, CSTB, TMEM126B, PTPRC, SAMSN1, SLCO2B1, P2RX5, ZBTB14, TSC22D1, SCAF8, CP, RGCC, AGR2, DNAJB9, FGB,
DEPTOR, ACOT13, HMGB3, DCPH1, DSC3, TYMS, TSPAN3, EVI2A, GDE1, NTS, LBP, MAGEA6, RPF1, CLU, FADD, MS4A4A, MLPH, IFI16, MRPL13, MED1, CLIC4, SCD, FCHO1, ABCG1, LRIG1,
SCGB2A1, IPO7, CEACAM5, RUFY3, RIDA, SLC25A24, HLA-DPA1, BTG3, S100A6, WASHC5, INSIG1, CD69, FCGR2B, RNFT1, SNX13, UCP2, HACD1, MGP, LAMTOR5, NDUFS4, ESR1, BAALC, PHKA1, BHLHE41, COPB1,
PLPP3, COMMD10, ZNHIT3, CYTL1, EMP1, PAX8, AHCYL1, ALDH1A1, GLRX, HSBP1, COXFA4, MECOM, SPRY1, CD164, SCAMP1, LAPTM4B, MPC2, MED28, TFF3, EXOC5, GABPB1, MYCBP, ADAM28, PCLAF, AKR1C3,
CCL8, DUSP11, ETV1, CFI, WFDC2, PGRMC1, CLDND1, YIPF5, NDUFV2, DCTN6, FOLR2, SPARCL1, PLAAT4, SQLE, MFN1, ARL6IP5, SELENOP, GMCL1, SPTLC2, SOX4, TSKU, SEC14L1, MET, NUPR1, SEC24C,
TENT5A, ME1, GPNMB, GDF15, STAP1, CPS1, RBBP4, C1QA, ETV5, PLAT, DAZAP2, NAV2, CANX, NDUFB5, RNASE1, CCL18, DSG3, NFE2L2, ITPR1, NT5E, S100B, SDHB, SERPINB1, POLR2K, MAGEA3,
CRYZ, HADHB, TMT1A, ZNF274, CASK, RHOBTB3, TPD52L1, SFTPC, NNT, NTRK2, AHR, TGDS, TBL1XR1, TACSTD2, TSC22D3, CYP1A2, BDH1, RSL24D1, C3AR1, FOXO4, DSP, TNFSF10, LEPR, VSIG4, TNC,
PIK3CA, ANO1, TMEM50B, BHLHE40, CTSZ, C4BPA, DUSP4, TM2D1, ATP6V1H, SLC39A6, A2M, SCD5, BEX4, EIF1B, ASPH, IL1R1, EMC2, LAMTOR3, C1QB, TXNIP, ETS2, FGG

Gene set: BTS
